# CPC016 A549 24H-BRD-A75409952 (wortmannin)-10.0

Organism: Homo sapiens
Source: Enrichr library LINCS L1000 Chem Pert
Set type: genes differentially expressed after treatment with a drug or compound
Resource: https://clue.io/

Up-regulated or higher (62):
ASCL3 BLNK GREM1 NOP14-AS1 IGSF9B PDE4DIP GNB1L PPFIBP2 HUS1 CDC14A DPF2 ACO2 FRS2 EPS15 NPRL3 BHLHE40 ACSL1 JPT2 AAGAB HESX1 GNL3L KCNF1 BLOC1S1 ELP4 PGM1
LMO4 ATP8A1 RAB11FIP2 BAIAP2 FEM1B CCKBR MACF1 NUDT2 CLASP2 MARS1 DNAJC6 BUB1 HSPA8 ITGA10 HERC5 FGA GOLGA1 PAGR1 ITGA2B BIRC5 DPT PTGDR ERG28 DSTNP2 ASB4
RENBP ATF2 CDS2 DGCR6L CDK1 IL16 TNFRSF11B CEP164 DTL CPNE6 CASP6 HNRNPA3

Down-regulated or lower (61):
- AP1S1 (adaptor related protein complex 1 subunit sigma 1)
- DDX27 (DEAD-box helicase 27)
- ATP6V1D (ATPase H+ transporting V1 subunit D)
- LRP10 (LDL receptor related protein 10)
- ASB8 (ankyrin repeat and SOCS box containing 8)
- GRK3 (G protein-coupled receptor kinase 3)
- DUSP3 (dual specificity phosphatase 3)
- ECEL1 (endothelin converting enzyme like 1)
- CDK10 (cyclin dependent kinase 10)
- EAF2 (ELL associated factor 2)
- GNPDA1 (glucosamine-6-phosphate deaminase 1)
- FLJ42627 (uncharacterized LOC645644)
- ESS2 (ess-2 spliceosome associated protein)
- MYL9 (myosin light chain 9)
- HADHA (hydroxyacyl-CoA dehydrogenase trifunctional multienzyme complex subunit alpha)
- ASB1 (ankyrin repeat and SOCS box containing 1)
- CDK7 (cyclin dependent kinase 7)
- LAGE3 (L antigen family member 3)
- CACNA1I (calcium voltage-gated channel subunit alpha1 I)
- DAXX (death domain associated protein)
- FAT1 (FAT atypical cadherin 1)
- CRIPT (CXXC repeat containing interactor of PDZ3 domain)
- ADGRE5 (adhesion G protein-coupled receptor E5)
- OXCT1 (3-oxoacid CoA-transferase 1)
- INPP1 (inositol polyphosphate-1-phosphatase)
- ITGA4 (integrin subunit alpha 4)
- ZNF821 (zinc finger protein 821)
- RETREG2 (reticulophagy regulator family member 2)
- CD47 (CD47 molecule)
- NOP14-AS1 (NOP14 antisense RNA 1)
- CIAO3 (cytosolic iron-sulfur assembly component 3)
- CCND3 (cyclin D3)
- ASTN1 (astrotactin 1)
- BDH2 (3-hydroxybutyrate dehydrogenase 2)
- CNOT6 (CCR4-NOT transcription complex subunit 6)
- AP1S2 (adaptor related protein complex 1 subunit sigma 2)
- ADSS2 (adenylosuccinate synthase 2)
- CILP (cartilage intermediate layer protein)
- CDKL5 (cyclin dependent kinase like 5)
- CASP1 (caspase 1)
- CYLD (CYLD lysine 63 deubiquitinase)
- DHRS2 (dehydrogenase/reductase 2)
- HMOX1 (heme oxygenase 1)
- ZNF862 (zinc finger protein 862)
- ZNF83 (zinc finger protein 83)
- AQP1 (aquaporin 1 (Colton blood group))
- PTK2B (protein tyrosine kinase 2 beta)
- GOLGB1 (golgin B1)
- TIMM17B (translocase of inner mitochondrial membrane 17B)
- CEP57 (centrosomal protein 57)
- CCDC33 (coiled-coil domain containing 33)
- STAT5B (signal transducer and activator of transcription 5B)
- AMZ2 (archaelysin family metallopeptidase 2)
- ATP8B2 (ATPase phospholipid transporting 8B2)
- DKFZP547G183
- BTD (biotinidase)
- MYO1F (myosin IF)
- AURKA (aurora kinase A)
- LLPH (LLP homolog, long-term synaptic facilitation factor)
- BRIX1 (biogenesis of ribosomes BRX1)
- CES3 (carboxylesterase 3)
